MKS1
Homo sapiens, Harmonizome dataset CM4AI KOLF21J CRISPRi Gene Perturbation Atlas

Meckel syndrome, type 1. The protein encoded by this gene localizes to the basal body and is required for formation of the primary cilium in ciliated epithelial cells. Mutations in this gene result in Meckel syndrome type 1 and in Bardet-Biedl syndrome type 13. Multiple transcript variants encoding different isoforms have been found for this gene. [provided by RefSeq, Sep 2009] (NCBI Entrez Gene Database, 54903)

Set type: gene perturbation
Association: gene-gene perturbation associations by differential expression of gene A following perturbation of gene B
Measurement: gene expression by RNA-seq

Increased expression (260):
SLC6A4, PLG, FOXG1, YIPF7, TMEM215, MIOX, CPO, EGR2, SLC25A45, KLRF1, POTEF, ZACN, TMIGD3, POLR3G, PLVAP, EXTL1, H1-6, DKK1, SMIM43, MPL, TLDC2, OR52N4, MYMK, TERB1, CCN3,
TRARG1, TPH1, OR2B3, NFAM1, CSNK2A3, ZNF662, C21orf140, OR1A1, LRRD1, SCG2, SLC26A9, PRR29, SLC26A1, NUGGC, TRH, CD1C, TXNDC8, SLC35G5, NCF1, KRT23, ABCG5, HBB, PCDH8, ZNF556, MS4A18,
CRX, TCP11, ANKK1, CYP4F12, BFSP2, OR2AG1, CDKN2B, GJB1, MBD3L1, SSMEM1, MORN3, UNC45B, SPRR1B, EVPL, KLRC2, LOC124906892, ADGRG7, DUSP9, STMN4, MYZAP, TMPRSS6, LOC124909439, FOXC1, TSPAN8, GATA3,
ABCB11, TYROBP, OTOS, SPATA31G1, OR56B2, SMIM32, ZNF593OS, CFAP97D2, CD8B2, HOATZ, H2BC11, CABCOCO1, SPATS1, FGFBP1, ST3GAL4, PANX3, ISM2, RGS9BP, SLC22A11, SLC22A16, ATP6V1B1, TSSK4, CFHR5, CFHR3, SIX3,
CHRD, THPO, LRRC3C, SASH3, S100P, ARMS2, IFNL2, OR2L2, C1QTNF9, AWAT2, UROC1, OR52D1, SIX6, EGR4, NOG, SLC4A1, NIM1K, EREG, NTN3, DLX3, APOD, MORC1, CLRN1, CTSS, IBSP,
SLC38A3, OR1B1, ALOX5AP, ABCA13, HHIPL2, UBQLNL, PABPC4L, CTXN2, IGF2, PPP1R14D, SEC14L3, VWA7, NUPR1, CLDND2, PCDHGA3, NIF3L1, FNDC1, CCDC24, CHRNA1, PKDREJ, TBC1D10C, LRRC15, C8G, SLC7A9, ZNF534,
MLC1, SERPINB2, ZPLD1, MMEL1, TPSAB1, GALNT5, CNR2, AOC1, IFITM10, BANF2, TP53, LAG3, TRPM5, KCNA2, OR4M2, TTC24, ITGAD, FOLH1, FOXS1, MOS, AGBL4, GCNT3, TRPM2, RGS8, SRD5A2,
SLC22A7, CTDP1, PLGRKT, IMMP1L, ALOX12B, C2CD2, MTTP, RPS15, ZNF385A, UTP18, GPALPP1, ZNF688, CLOCK, FAM13B, MYEOV, ASIP, ZFP36L1, RTKN2, RNF8, PADI4, ZYG11A, INVS, TRIM24, APP, PPIC,
ELOVL6, PPARGC1B, ORAI2, HYOU1, OR52H1, FAM171B, CUEDC2, UBA52, RYK, KIF6, FA2H, B3GALT1, ZNF865, MYL12B, IRF7, AGGF1, ZNF500, MIB2, KLC1, MRAP2, CNTLN, HSD11B2, OXR1, DTL, NCK1,
EVC, MRGPRF, WDR44, ARHGEF7, RNASE4, AMZ2, CHN1, SRSF8, FNDC3A, IMPACT, FKBP4, CBR4, ABHD17B, TCEAL4, MDGA2, CHD5, MAGI1, SPAG1, EGFL8, HCFC1, ATP5MK, TMEM107, TMEM231, RASSF5, JMJD6,
CFAP52, CST1, VCF2, GPA33, CCDC149, NR3C2, CPVL, POLR1C, ANKRD12, RAB6A

Decreased expression (118):
- OCA2 (OCA2 melanosomal transmembrane protein)
- NT5M (5',3'-nucleotidase, mitochondrial)
- ADNP2 (ADNP homeobox 2)
- ADH6 (alcohol dehydrogenase 6 (class V))
- MLANA (melan-A)
- AGTPBP1 (ATP/GTP binding carboxypeptidase 1)
- PRDM1 (PR/SET domain 1)
- ZNF471 (zinc finger protein 471)
- CYP26A1 (cytochrome P450 family 26 subfamily A member 1)
- AOC3 (amine oxidase copper containing 3)
- ZNF660 (zinc finger protein 660)
- CENPQ (centromere protein Q)
- SFN (stratifin)
- SGCG (sarcoglycan gamma)
- CDH15 (cadherin 15)
- CFAP73 (cilia and flagella associated protein 73)
- CALR3 (calreticulin 3)
- VRK2 (VRK serine/threonine kinase 2)
- SFXN3 (sideroflexin 3)
- MDM4 (MDM4 regulator of p53)
- NOTCH1 (notch receptor 1)
- SLC49A3 (solute carrier family 49 member 3)
- SPRYD3 (SPRY domain containing 3)
- PSMB5 (proteasome 20S subunit beta 5)
- CYP2B6 (cytochrome P450 family 2 subfamily B member 6)
- TM9SF3 (transmembrane 9 superfamily member 3)
- TOPBP1 (DNA topoisomerase II binding protein 1)
- UMPS (uridine monophosphate synthetase)
- TLCD5 (TLC domain containing 5)
- PCDHB14 (protocadherin beta 14)
- TSLIG1 (tRNA splicing ligase complex subunit 1)
- B9D2 (B9 domain containing 2)
- NUBP1 (NUBP iron-sulfur cluster assembly factor 1, cytosolic)
- PCDHGA12 (protocadherin gamma subfamily A, 12)
- ZFP57 (ZFP57 zinc finger protein)
- DSG3 (desmoglein 3)
- MFAP5 (microfibril associated protein 5)
- PRDM12 (PR/SET domain 12)
- ACOT12 (acyl-CoA thioesterase 12)
- SLC39A5 (solute carrier family 39 member 5)
- LKAAEAR1 (LKAAEAR motif containing 1)
- ASCL5 (achaete-scute family bHLH transcription factor 5)
- EGR3 (early growth response 3)
- PPP2R3C (protein phosphatase 2 regulatory subunit B''gamma)
- GK3 (glycerol kinase 3)
- HTD2 (hydroxyacyl-thioester dehydratase type 2)
- GIPC3 (GIPC PDZ domain containing family member 3)
- CLEC6A (C-type lectin domain containing 6A)
- TMT1B (thiol methyltransferase 1B)
- ARHGAP15 (Rho GTPase activating protein 15)
- VMO1 (vitelline membrane outer layer 1 homolog)
- SERPIND1 (serpin family D member 1)
- PLEKHA5 (pleckstrin homology domain containing A5)
- RHOXF2 (Rhox homeobox family member 2)
- PRB2 (proline rich protein BstNI subfamily 2)
- SERPINA11 (serpin family A member 11)
- TMEM176B (transmembrane protein 176B)
- AKR1C2 (aldo-keto reductase family 1 member C2)
- TAFA2 (TAFA chemokine like family member 2)
- RAD54L2 (RAD54 like 2)
- TCEAL2 (transcription elongation factor A like 2)
- RYBP (RING1 and YY1 binding protein)
- CATSPERT (catsper channel auxiliary subunit tau)
- SHB (SH2 domain containing adaptor protein B)
- PHF1 (PHD finger protein 1)
- RINT1 (RAD50 interactor 1)
- CFAP57 (cilia and flagella associated protein 57)
- ZNF814 (zinc finger protein 814)
- HIKESHI (heat shock protein nuclear import factor hikeshi)
- BOD1 (biorientation of chromosomes in cell division 1)
- DSTN (destrin, actin depolymerizing factor)
- CPOX (coproporphyrinogen oxidase)
- GDA (guanine deaminase)
- TNRC6C (trinucleotide repeat containing adaptor 6C)
- STK25 (serine/threonine kinase 25)
- CBS (cystathionine beta-synthase)
- NADK (NAD kinase)
- CCDC160 (coiled-coil domain containing 160)
- ANGPT1 (angiopoietin 1)
- DCAF4 (DDB1 and CUL4 associated factor 4)
- SLITRK3 (SLIT and NTRK like family member 3)
- ZNF747 (zinc finger protein 747)
- B3GAT2 (beta-1,3-glucuronyltransferase 2)
- BAAT (bile acid-CoA:amino acid N-acyltransferase)
- WASHC1 (WASH complex subunit 1)
- NLRC3 (NLR family CARD domain containing 3)
- FLCN (folliculin)
- RPL7L1 (ribosomal protein L7 like 1)
- CA13 (carbonic anhydrase 13)
- PPP1R14A (protein phosphatase 1 regulatory inhibitor subunit 14A)
- ANKRD30BL (ankyrin repeat domain 30B like)
- CCK (cholecystokinin)
- ATP1A4 (ATPase Na+/K+ transporting subunit alpha 4)
- PLIN3 (perilipin 3)
- IGFBP5 (insulin like growth factor binding protein 5)
- PSMC5 (proteasome 26S subunit, ATPase 5)
- DHRS13 (dehydrogenase/reductase 13)
- RAP2B (RAP2B, member of RAS oncogene family)
- SLC38A7 (solute carrier family 38 member 7)
- SLC31A1 (solute carrier family 31 member 1)
- USPL1 (ubiquitin specific peptidase like 1)
- MED28 (mediator complex subunit 28)
- PFKFB3 (6-phosphofructo-2-kinase/fructose-2,6-biphosphatase 3)
- NOP14 (NOP14 nucleolar protein)
- LRRFIP1 (LRR binding FLII interacting protein 1)
- ZMIZ2 (zinc finger MIZ-type containing 2)
- EEF1AKMT2 (EEF1A lysine methyltransferase 2)
- GINS3 (GINS complex subunit 3)
- NIBAN2 (niban apoptosis regulator 2)
- ALX4 (ALX homeobox 4)
- PLN (phospholamban)
- MYO7A (myosin VIIA)
- SLC35E4 (solute carrier family 35 member E4)
- RAB4B (RAB4B, member RAS oncogene family)
- LONP2 (lon peptidase 2, peroxisomal)
- CAPZA1 (capping actin protein of muscle Z-line subunit alpha 1)
- ANKRD42 (ankyrin repeat domain 42)
- CEP43 (centrosomal protein 43)
